CPC006 VCAP 24H-pifithrin- ?-10.0
Homo sapiens, Enrichr library LINCS L1000 Chem Pert

Set type: genes differentially expressed after treatment with a drug or compound
Resource: https://clue.io/

Up-regulated or higher (47):
- DNMT3L (DNA methyltransferase 3 like)
- APOE (apolipoprotein E)
- MARCKS (myristoylated alanine rich protein kinase C substrate)
- KAZN (kazrin, periplakin interacting protein)
- BNC2 (basonuclin zinc finger protein 2)
- APIP (APAF1 interacting protein)
- PTK2B (protein tyrosine kinase 2 beta)
- ZSCAN2 (zinc finger and SCAN domain containing 2)
- CDKN3 (cyclin dependent kinase inhibitor 3)
- CLN3 (CLN3 lysosomal/endosomal transmembrane protein, battenin)
- AKR1C2 (aldo-keto reductase family 1 member C2)
- KNG1 (kininogen 1)
- CD81 (CD81 molecule)
- DTL (denticleless E3 ubiquitin protein ligase adapter)
- ZSCAN18 (zinc finger and SCAN domain containing 18)
- CCR3 (C-C motif chemokine receptor 3)
- EP300 (EP300 lysine acetyltransferase)
- PLSCR4 (phospholipid scramblase 4)
- CEP97 (centrosomal protein 97)
- CALCRL (calcitonin receptor like receptor)
- TMEM258 (transmembrane protein 258)
- ALDOB (aldolase, fructose-bisphosphate B)
- GNG5 (G protein subunit gamma 5)
- APOB (apolipoprotein B)
- PKP3 (plakophilin 3)
- ALOX5AP (arachidonate 5-lipoxygenase activating protein)
- SYNGR3 (synaptogyrin 3)
- CFH (complement factor H)
- SOX11 (SRY-box transcription factor 11)
- ERG28 (ergosterol biosynthesis 28 homolog)
- AASS (aminoadipate-semialdehyde synthase)
- HAX1 (HCLS1 associated protein X-1)
- FAM234B (family with sequence similarity 234 member B)
- ADCYAP1 (adenylate cyclase activating polypeptide 1)
- CANT1 (calcium activated nucleotidase 1)
- ITGB3 (integrin subunit beta 3)
- TPI1 (triosephosphate isomerase 1)
- EPS8 (EGFR pathway substrate 8, signaling adaptor)
- NPRL2 (NPR2 like, GATOR1 complex subunit)
- ABCA1 (ATP binding cassette subfamily A member 1)
- HBB (hemoglobin subunit beta)
- ERGIC3 (ERGIC and golgi 3)
- CASKIN2 (CASK interacting protein 2)
- ABAT (4-aminobutyrate aminotransferase)
- LHX1 (LIM homeobox 1)
- CGGBP1 (CGG triplet repeat binding protein 1)
- ANKRD12 (ankyrin repeat domain 12)

Down-regulated or lower (30):
- UBE3B (ubiquitin protein ligase E3B)
- MRPL19 (mitochondrial ribosomal protein L19)
- DNAJC24 (DnaJ heat shock protein family (Hsp40) member C24)
- GPATCH1 (G-patch domain containing 1)
- SEC22B (SEC22 homolog B, vesicle trafficking protein)
- ME2 (malic enzyme 2)
- BCL7A (BAF chromatin remodeling complex subunit BCL7A)
- AKR1C1 (aldo-keto reductase family 1 member C1)
- TEDC2 (tubulin epsilon and delta complex 2)
- APOE (apolipoprotein E)
- CHMP6 (charged multivesicular body protein 6)
- CASC3 (CASC3 exon junction complex subunit)
- EXTL1 (exostosin like glycosyltransferase 1)
- IGSF3 (immunoglobulin superfamily member 3)
- DKC1 (dyskerin pseudouridine synthase 1)
- DPP6 (dipeptidyl peptidase like 6)
- GART (phosphoribosylglycinamide formyltransferase, phosphoribosylglycinamide synthetase, phosphoribosylaminoimidazole synthetase)
- EFCAB14 (EF-hand calcium binding domain 14)
- CR2 (complement C3d receptor 2)
- LDAH (lipid droplet associated hydrolase)
- HLA-DRA (major histocompatibility complex, class II, DR alpha)
- SMNDC1 (survival motor neuron domain containing 1)
- ARHGAP11A (Rho GTPase activating protein 11A)
- ACRV1 (acrosomal vesicle protein 1)
- CTNNA1 (catenin alpha 1)
- COBLL1 (cordon-bleu WH2 repeat protein like 1)
- CDH19 (cadherin 19)
- BZW1 (basic leucine zipper and W2 domains 1)
- RBM6 (RNA binding motif protein 6)
- INTS3 (integrator complex subunit 3)
